Organism: Homo sapiens
Source: Harmonizome dataset Carcinogenome Chemical Perturbation Carcinogenicity Signatures
Set type: small molecule perturbation
Association: gene-small molecule perturbation associations by differential expression of gene following small molecule perturbation
Measurement: gene expression by L1000 assay

Increased expression (24):
PPARG, CYCS, DYNLT3, CARMIL1, ABCC5, RELB, PMM2, CXCR4, MAP7, ATP11B, CASP2, FZD7, RAB21, PEX11A, STK10, TSPAN6, ZNF589, RAB11FIP1, INPP4B, CEBPZ, ANO1, EVL, SOCS2, PIP4K2B

Decreased expression (21):
TARBP1, GNAS, RPS4Y1, THAP11, CD320, HMG20B, BLCAP, CCNB2, IARS2, ST6GALNAC2, SLC7A5, LDHD, GLOD4, PPP2R5E, ZNF274, IDH1, FIS1, PCNA, DERA, CCDC92, NOX5

Set: CRCGN009_HEPG2_24H:C13
thioacetamide 40.4 um perturbation at 24 h in HEPG2 (Carcinogenome)
